AC-54-FR31_10uM
Homo sapiens, Harmonizome dataset NIBR DRUG-seq U2OS MoA Box Gene Expression Profiles

Dose=10uM, Miglustat, Ceramide Glucosyltransferase Inhibitors;SGLT-3 Activators;alpha-Glucosidase Inhibitors;Pharmacological Chaperones targeting GAA, SLC5A4, UGCG (Novartis, 51634)

Link: https://pubchem.ncbi.nlm.nih.gov/compound/51634
Set type: drug perturbation
Association: gene-drug perturbation associations by differential expression of gene following drug perturbation
Measurement: gene expression by RNA-seq

Increased expression (14):
CDC20, SNU13, RHOG, GSTP1, GNG5, PPP1R14B, JUND, DDTL, TNNT1, UBC, KRT18, TMEM147, MRPS21, S100A2

Decreased expression (4):
TMEM9B KBTBD2 DHRS2 ELAVL1
